Gene set: CPC012 HCC515 6H-t7765-10.0
Species: Homo sapiens
Database: Enrichr library LINCS L1000 Chem Pert
Set type: genes differentially expressed after treatment with a drug or compound
Resource: https://clue.io/

Up-regulated or higher (68):
- GRIK1 (glutamate ionotropic receptor kainate type subunit 1)
- CASP6 (caspase 6)
- UBQLN2 (ubiquilin 2)
- ZPBP (zona pellucida binding protein)
- ASRGL1 (asparaginase and isoaspartyl peptidase 1)
- RFX1 (regulatory factor X1)
- SLC29A1 (solute carrier family 29 member 1 (Augustine blood group))
- CCKBR (cholecystokinin B receptor)
- ATP2C1 (ATPase secretory pathway Ca2+ transporting 1)
- NMT1 (N-myristoyltransferase 1)
- EDA (ectodysplasin A)
- GLP2R (glucagon like peptide 2 receptor)
- PRCP (prolylcarboxypeptidase)
- RAB11FIP2 (RAB11 family interacting protein 2)
- AMDHD2 (amidohydrolase domain containing 2)
- SPINK2 (serine peptidase inhibitor Kazal type 2)
- ARHGAP25 (Rho GTPase activating protein 25)
- C1orf56 (chromosome 1 open reading frame 56)
- SLC30A10 (solute carrier family 30 member 10)
- RFPL2 (ret finger protein like 2)
- IGHM (immunoglobulin heavy constant mu)
- SOD2 (superoxide dismutase 2)
- H4C4 (H4 clustered histone 4)
- C11orf71 (chromosome 11 open reading frame 71)
- MROH9 (maestro heat like repeat family member 9)
- CA4 (carbonic anhydrase 4)
- PPP1R14B (protein phosphatase 1 regulatory inhibitor subunit 14B)
- SERPINB3 (serpin family B member 3)
- GADD45A (growth arrest and DNA damage inducible alpha)
- ZP2 (zona pellucida glycoprotein 2)
- PLSCR2 (phospholipid scramblase 2)
- SLC38A6 (solute carrier family 38 member 6)
- RIMS2 (regulating synaptic membrane exocytosis 2)
- POP5 (POP5 ribonuclease P/MRP subunit)
- CCL25 (C-C motif chemokine ligand 25)
- ZRSR2 (zinc finger CCCH-type, RNA binding motif and serine/arginine rich 2)
- DTNA (dystrobrevin alpha)
- SLC27A3 (solute carrier family 27 member 3)
- ZNF787 (zinc finger protein 787)
- FBXL6 (F-box and leucine rich repeat protein 6)
- MVB12B (multivesicular body subunit 12B)
- PLXDC1 (plexin domain containing 1)
- ZNF93 (zinc finger protein 93)
- ZNF839 (zinc finger protein 839)
- CCDC59 (coiled-coil domain containing 59)
- CRTAP (cartilage associated protein)
- UTP14A (UTP14A small subunit processome component)
- FRS3 (fibroblast growth factor receptor substrate 3)
- ZNHIT1 (zinc finger HIT-type containing 1)
- CCP110 (centriolar coiled-coil protein 110)
- CCR9 (C-C motif chemokine receptor 9)
- RAB11B (RAB11B, member RAS oncogene family)
- ZNF84 (zinc finger protein 84)
- BAHCC1 (BAH domain and coiled-coil containing 1)
- HOMER2 (homer scaffold protein 2)
- RNASEH2A (ribonuclease H2 subunit A)
- ALDH7A1 (aldehyde dehydrogenase 7 family member A1)
- C5 (complement C5)
- ENTREP3 (endosomal transmembrane epsin interactor 3)
- HEMK1 (HemK methyltransferase 1, mitochondrial release factors N(5)-glutamine)
- ATP2B2 (ATPase plasma membrane Ca2+ transporting 2)
- POLR1HASP (POLR1H antisense, pseudogene)
- GPR22 (G protein-coupled receptor 22)
- ZNRF4 (zinc and ring finger 4)
- BCL7A (BAF chromatin remodeling complex subunit BCL7A)
- SLC22A1 (solute carrier family 22 member 1)
- ZNHIT3 (zinc finger HIT-type containing 3)
- PLXNB1 (plexin B1)

Down-regulated or lower (21):
AAGAB, ABCG1, AGXT, ALDH18A1, ALOX5AP, ARID4A, CCDC33, CCDC40, CD7, CLDN7, COL5A1, DCAF8, ELOC, EPS8, FUBP1, HBS1L, MELK, PMS2P5, TFDP1, ZNF821, ZNF83
